Gene list: tyloxapol-5672
Species: Homo sapiens
Database: Harmonizome dataset CMAP Signatures of Differentially Expressed Genes for Small Molecules
Set type: small molecule perturbation
Association: gene-small molecule associations by differential expression of gene following small molecule perturbation
Measurement: gene expression by microarray

Increased expression (96):
- RNASE1 (ribonuclease A family member 1, pancreatic)
- TBXA2R (thromboxane A2 receptor)
- MYT1L (myelin transcription factor 1 like)
- MR1 (major histocompatibility complex, class I-related)
- DEPP1 (DEPP autophagy regulator 1)
- CCL23 (C-C motif chemokine ligand 23)
- GPR157 (G protein-coupled receptor 157)
- CACNB1 (calcium voltage-gated channel auxiliary subunit beta 1)
- GRIK5 (glutamate ionotropic receptor kainate type subunit 5)
- ACSM1 (acyl-CoA synthetase medium chain family member 1)
- PILRA (paired immunoglobin like type 2 receptor alpha)
- GALNT3 (polypeptide N-acetylgalactosaminyltransferase 3)
- COL10A1 (collagen type X alpha 1 chain)
- FPR2 (formyl peptide receptor 2)
- MMP3 (matrix metallopeptidase 3)
- SLN (sarcolipin)
- N4BP2L2-IT2 (N4BPL2 intronic transcript 2)
- LMOD1 (leiomodin 1)
- COL11A1 (collagen type XI alpha 1 chain)
- SLC1A4 (solute carrier family 1 member 4)
- CLEC2B (C-type lectin domain family 2 member B)
- OR7A10 (olfactory receptor family 7 subfamily A member 10)
- HLA-DOA (major histocompatibility complex, class II, DO alpha)
- KCNJ5 (potassium inwardly rectifying channel subfamily J member 5)
- ZNF222 (zinc finger protein 222)
- PMP2 (peripheral myelin protein 2)
- HR (HR lysine demethylase and nuclear receptor corepressor)
- COL1A1 (collagen type I alpha 1 chain)
- PTGER3 (prostaglandin E receptor 3)
- GRM8 (glutamate metabotropic receptor 8)
- CTAGE1 (cutaneous T cell lymphoma-associated antigen 1)
- OR10C1 (olfactory receptor family 10 subfamily C member 1)
- TOP3A (DNA topoisomerase III alpha)
- CDK13 (cyclin dependent kinase 13)
- UCP1 (uncoupling protein 1)
- SRD5A2 (steroid 5 alpha-reductase 2)
- CLCN7 (Cl-/H+ antiporter 7)
- CARD10 (caspase recruitment domain family member 10)
- EFR3B (EFR3 homolog B)
- KIF25 (kinesin family member 25)
- LINC01587 (long independently transcribed non-coding RNA 1587)
- DBN1 (drebrin 1)
- PLAC1 (placenta associated 1)
- SEMA6B (semaphorin 6B)
- COL11A2 (collagen type XI alpha 2 chain)
- CTSF (cathepsin F)
- FSTL4 (follistatin like 4)
- TAS2R4 (taste 2 receptor member 4)
- DYRK3 (dual specificity tyrosine phosphorylation regulated kinase 3)
- NR0B2 (nuclear receptor subfamily 0 group B member 2)
- NID1 (nidogen 1)
- SC5D (sterol-C5-desaturase)
- TRIM36 (tripartite motif containing 36)
- SYT11 (synaptotagmin 11)
- DNAI4 (dynein axonemal intermediate chain 4)
- MTMR7 (myotubularin related protein 7)
- LZTS3 (leucine zipper tumor suppressor family member 3)
- PTGDS (prostaglandin D2 synthase)
- COBLL1 (cordon-bleu WH2 repeat protein like 1)
- RGS11 (regulator of G protein signaling 11)
- HROB (homologous recombination factor with OB-fold)
- MPPE1 (metallophosphoesterase 1)
- MAPK14 (mitogen-activated protein kinase 14)
- SLC7A8 (solute carrier family 7 member 8)
- LMTK1 (lemur tail kinase 1)
- EGF (epidermal growth factor)
- TEX13A (testis expressed 13A)
- MZF1 (myeloid zinc finger 1)
- TNFAIP2 (TNF alpha induced protein 2)
- TBC1D2B (TBC1 domain family member 2B)
- CELP (carboxyl ester lipase pseudogene)
- GPR21 (G protein-coupled receptor 21)
- HYAL3 (hyaluronidase 3)
- ARHGEF28 (Rho guanine nucleotide exchange factor 28)
- RABEP2 (rabaptin, RAB GTPase binding effector protein 2)
- ZNF407 (zinc finger protein 407)
- S100A8 (S100 calcium binding protein A8)
- BORCS6 (BLOC-1 related complex subunit 6)
- PDE6B (phosphodiesterase 6B)
- CRHR2 (corticotropin releasing hormone receptor 2)
- TLR1 (toll like receptor 1)
- LPAR4 (lysophosphatidic acid receptor 4)
- PIP5K1B (phosphatidylinositol-4-phosphate 5-kinase type 1 beta)
- SRGAP3 (SLIT-ROBO Rho GTPase activating protein 3)
- HUWE1 (HECT, UBA and WWE domain containing E3 ubiquitin protein ligase 1)
- PTPRM (protein tyrosine phosphatase receptor type M)
- GSN (gelsolin)
- ATP8A2 (ATPase phospholipid transporting 8A2)
- RPS3A (ribosomal protein S3A)
- OR12D3 (olfactory receptor family 12 subfamily D member 3)
- TCP11L1 (t-complex 11 like 1)
- FBN2 (fibrillin 2)
- KCNMA1 (potassium calcium-activated channel subfamily M alpha 1)
- HLA-DRB6 (major histocompatibility complex, class II, DR beta 6 (pseudogene))
- TCF4 (transcription factor 4)
- EGFR (epidermal growth factor receptor)

Decreased expression (99):
- PDLIM2 (PDZ and LIM domain 2)
- MATK (megakaryocyte-associated tyrosine kinase)
- S100A9 (S100 calcium binding protein A9)
- ARHGAP45 (Rho GTPase activating protein 45)
- INCENP (inner centromere protein)
- PRODH (proline dehydrogenase 1)
- CLDN1 (claudin 1)
- AEN (apoptosis enhancing nuclease)
- GRTP1 (growth hormone regulated TBC protein 1)
- SLC12A5 (solute carrier family 12 member 5)
- ZNF302 (zinc finger protein 302)
- CXADR (CXADR cell adhesion molecule)
- MXD3 (MAX dimerization protein 3)
- SLC39A7 (solute carrier family 39 member 7)
- ZNF675 (zinc finger protein 675)
- UNC119 (unc-119 lipid binding chaperone)
- RPAP1 (RNA polymerase II associated protein 1)
- KLHL26 (kelch like family member 26)
- FILIP1L (filamin A interacting protein 1 like)
- IREB2 (iron responsive element binding protein 2)
- MANBA (mannosidase beta)
- NDRG1 (N-myc downstream regulated 1)
- BTF3P12 (basic transcription factor 3 pseudogene 12)
- EGLN3 (egl-9 family hypoxia inducible factor 3)
- RALGPS2 (Ral GEF with PH domain and SH3 binding motif 2)
- ZFP69B (ZFP69 zinc finger protein B)
- PLEKHB1 (pleckstrin homology domain containing B1)
- AFAP1 (actin filament associated protein 1)
- FAM186A (family with sequence similarity 186 member A)
- ARRB1 (arrestin beta 1)
- AHDC1 (AT-hook DNA binding motif containing 1)
- PRPH (peripherin)
- P3H4 (prolyl 3-hydroxylase family member 4 (inactive))
- BAHCC1 (BAH domain and coiled-coil containing 1)
- GCHFR (GTP cyclohydrolase I feedback regulator)
- SIGIRR (single Ig and TIR domain containing)
- PCOTH (prostate and testis expressed opposite C1QTNF9B and MIPEP)
- SLC17A5 (solute carrier family 17 member 5)
- CCNO (cyclin O)
- BFSP1 (beaded filament structural protein 1)
- DSPP (dentin sialophosphoprotein)
- KPNA4 (karyopherin subunit alpha 4)
- MAPK12 (mitogen-activated protein kinase 12)
- NECAP2 (NECAP endocytosis associated 2)
- BMP4 (bone morphogenetic protein 4)
- CGA (glycoprotein hormones, alpha polypeptide)
- LAMA3 (laminin subunit alpha 3)
- ZNF747 (zinc finger protein 747)
- PLPP2 (phospholipid phosphatase 2)
- MFSD12 (major facilitator superfamily domain containing 12)
- ZNF280D (zinc finger protein 280D)
- ZNF324 (zinc finger protein 324)
- NDE1 (nudE neurodevelopment protein 1)
- TAOK1 (TAO kinase 1)
- NPIPB3 (nuclear pore complex interacting protein family member B3)
- F3 (coagulation factor III, tissue factor)
- ZNF586 (zinc finger protein 586)
- NFKBIE (NFKB inhibitor epsilon)
- CDC42BPB (CDC42 binding protein kinase beta)
- ALS2CL (ALS2 C-terminal like)
- STARD5 (StAR related lipid transfer domain containing 5)
- SLC66A2 (solute carrier family 66 member 2)
- SLC68A1 (solute carrier family 68 member 1)
- ACTG2 (actin gamma 2, smooth muscle)
- MTHFD2L (methylenetetrahydrofolate dehydrogenase (NADP+ dependent) 2 like)
- PRELID3A (PRELI domain containing 3A)
- TDRD3 (tudor domain containing 3)
- ITGA3 (integrin subunit alpha 3)
- SLC16A10 (solute carrier family 16 member 10)
- FARP2 (FERM, ARH/RhoGEF and pleckstrin domain protein 2)
- AMDHD2 (amidohydrolase domain containing 2)
- OGFRL1 (opioid growth factor receptor like 1)
- RPL13P5 (ribosomal protein L13 pseudogene 5)
- PAQR6 (progestin and adipoQ receptor family member 6)
- TAP1 (transporter 1, ATP binding cassette subfamily B member)
- STEAP3 (STEAP3 metalloreductase)
- COL9A2 (collagen type IX alpha 2 chain)
- CHKB (choline kinase beta)
- ZNF408 (zinc finger protein 408)
- NFE2L3 (NFE2 like bZIP transcription factor 3)
- RIGI (RNA sensor RIG-I)
- MICALL2 (MICAL like 2)
- PDSS2 (decaprenyl diphosphate synthase subunit 2)
- AP1B1 (adaptor related protein complex 1 subunit beta 1)
- GBP2 (guanylate binding protein 2)
- DGAT1 (diacylglycerol O-acyltransferase 1)
- ZNF250 (zinc finger protein 250)
- ZFHX3 (zinc finger homeobox 3)
- PDK1 (pyruvate dehydrogenase kinase 1)
- TRPM4 (transient receptor potential cation channel subfamily M member 4)
- UBTD1 (ubiquitin domain containing 1)
- LAIR2 (leukocyte associated immunoglobulin like receptor 2)
- NDRG4 (NDRG family member 4)
- TUT1 (terminal uridylyl transferase 1, U6 snRNA-specific)
- ACTL8 (actin like 8)
- VAV1 (vav guanine nucleotide exchange factor 1)
- SGCG (sarcoglycan gamma)
- TRIM25 (tripartite motif containing 25)
- TPRA1 (transmembrane protein adipocyte associated 1)
